# Citalopram-40 mg/kg in Corn Oil-Rat-Liver-3d

Organism: Rattus norvegicus
Source: Enrichr library DrugMatrix
Set type: genes differentially expressed in rat or human cells and tissues after a compound
Resource: https://ntp.niehs.nih.gov/drugmatrix/

Up-regulated or higher (294):
Mbl1, Mrps16, Crem, Acsl1, Pah, Vps25, Tsc22d1, Psma1, C17h6orf62-ps1, Cyb5a, Serpina3n, Rnf10, Ypel3, Hoga1, Ccdc47, Prph, Abcb11, Bgn, Timm21, Rdh10, Uox, Gamt, Rheb, C18h18orf32, Coa5,
Cdo1, Sult1a1, Ces1c, Tprg1l, Haao, Hsd17b2, Olr59, Rarres2, Slc25a3, Srsf5, Dpyd, Sec22b, Cyp3a18, Hsd3b7, Sult1e1, Grpel1, SULT1C1, Ndufa5, Lrp1, Akr1d1, Sparc, Tmem97, Ywhah, Pgrmc1, Tmem176a,
Cpb2, Akr7a3, Sft2d1, Enpp2, Dio1, Ctsc, Mcee, Trir, Eif5, Nnt, Erp29, Cmpk1, Nedd8, Ppp2r1b, Smim14, Mrpl41, Slc22a7, Serf2, LOC302085, Slc10a1, Cldn3, Prdx1, Sephs1, Mal2, Tuba1b,
Timm13, Maob, C13h1orf115, Stag1, Fmo1, Slc37a4, Sdf2l1, Prkd3, Serp1, Rmnd5a, Tmem256, Cyp2c11, Ugdh, Insig2, Rnf5, Dnase1l3, C4bpa, Stbd1, Psmd3, Map2k5, Acaa2, Ephx1, Slc19a2, Hacl1, Kat2b,
Adora1, Rraga, Bri3, Pdia4, Isca2, Abcb6, Agxt2, Proc, Selenop, Bzw1, Serpind1, Isyna1, Pigr, Slc16a1, Ppif, Cd14, Baat, Pck1, Dmgdh, Glyatl2, Psme1, Uso1, Alb, Cyp3a23-3a1, Mtch2,
Abcc6, Tat, Rab11a, Inmt, Actl6a, Psmd11, Pnp, Slc25a33, Gldc, Pkig, Cib2, Kansl1l, Adra2b, Slc22a18, Ppa1, Oxa1l, Csad, Pold4, Lias, Pemt, Ddc, Csrp1, Comt, Stat2, Cycs,
Kgd4, Cd302, Kdm5b, Spp2, Ak3, Mpst, Nedd4, Stradb, HSD3B, Cisd1, Ube2b, Cdh17, Cpq, Ssr2, Dcxr, Parl, Acp3, Kansl2, Pbld1, Ndufb8, Tmem205, Cyp2c22, Adi1, Gsta2, Cth,
Copa, Crym, Dram2, Nrep, Golga7, Fgb, Gstm1, Tor1a, Ttn, Msrb1, Pnrc2, Ldhal1, Tspan12, Cxcl9, Khk, Stac3, Rpl39, Sar1b, Apoa2, Marchf6, Pfkfb1, Kynu, Htra1, Tram1, Acad8,
Mrpl15, Clec4f, Fabp7, Abhd14b, Spcs3, G0s2, Copb2, Akr1a1, Mrpl17, Serpina3m, Tmed2, Acadvl, Plg, Gc, Txnip, Vtn, P4hb, Shmt2, Ndufaf8, Mat2b, Cyp2a2, Ppp1cc, Fahd2a, Prdx4, Lrp11,
Bkgd, Selenbp1, Tacr1, Cela1, Mpc1, Slc66a2, Dhtkd1, Rab3ip, Mgst1, Fkbp1a, Sigmar1, Prpsap2, LOC679725, Slc27a2, Aadac, Adss2, Fbxw11, Psmb7, Gprc5c, Dhrs1, Ftcd, Hadh, Gdi2, Gars1, Rdh16,
Ddx1, Hikeshi, Ptgr1, Sccpdh, Pttg1ip, Ldha, Timm23, Hrg, Cpt1a, Ubl4a, Tmt1a, Ndufb11, Hao2, Itih3, Vps29, Yipf1, Npm1, Cops9, Scp2, Tst, Hprt1, Stmp1, Hp, Dab2ip, Mrpl16,
Fcna, Acadm, Tmem50a, Rpl6, Lamtor1, Pmvk, Orm1, Tmub1, Mrfap1, Gnmt, Nipsnap1, Degs1, Igfbp3, Ugt2b15, Bsg, Acox2, Mat1a, Slc2a2, Gstt3

Down-regulated or lower (306):
Aadat, Abhd2, Abi1, Acaa1b, Acadl, Acads, Acly, Acox1, Acsl4, Acss2, Adh1c, Adora3, Adtrp, Ahcy, Akap17a, Akr1c14, Alcam, Aldh3a2, Aldh6a1, Amfr, Ang, Ankrd13c, Apcs, Apoa1, Apoa5,
Apoc1, Apoe, Arhgef3, As3mt, Asgr1, Aspg, Atf3, Atg101, Atp2b1, Atp5f1a, Atp5f1c, Atp5mf, Atp5pb, Atp5po, Atp6v1c1, Avpr1a, Azgp1, Bag3, Bola1, Btf3, Btg2, C2, C3, C4bpb, C9,
Ca3, Calm2, Camk1, Canx, Carhsp1, Cavin3, Ccdc80, Ccl6, Ccz1, Cd74, Cdc50a, Cdh1, Cdip1, CES5, Cfap20, Chchd3, Clpx, Clta, Cops4, Copz1, Cox5a, Cox7b, Cp, Cpa1, Crat,
Crb3, Ctsl, Cul3, Cxcl12, Cxxc5, Cyp1a2, Cyp2c6, Cyp2e1, Cyp4f6, Cyp51, Cyp7a1, Ddhd1, Decr1, Dgat2, Dpp4, Dpys, Ebp, Ebpl, Eci3, Eef1b2, Eef2, Ehhadh, Ei24, Eif3h, Emc3,
Enpp3, Esd, Etfb, Ets2, F10, F5, Fabp1, Fads1, Fads2, Fah, Fbp1, Fcgrt, Fetub, Fgfr2, Fmo5, Fos, Fth1, G6pc1, Gabarap, Gbe1, Gck, Gckr, Gdf15, Gk, Glmp,
Glod4, Glod5, Glul, Gne, Gnpnat1, Gsta3, Hexa, Hmg20b, Hmga2, Hmgb1, Hmgcs1, Hmgn1, Hnrnpm, Hsd17b6, Hspa5, Hspa8, Hspe1, Ibsp, Id2, Idi1, Ier2, Ifrd1, Il33, Ip6k1, Itih4,
Kdelr1, Klf6, Klf9, Kmo, Lhpp, Lipc, Lman1, LOC120101643, LOC120102456, Ltap1, Lypla2, Man1a1, Mfsd2a, Mgmt, Mif, Mlycd, Mrps35, Msmo1, Mtarc2, Mtdh, Mtx2, Mvd, Mxd4, Napa, Ndufa3,
Ndufb10, Ndufb5, Ndufb7, Ndufv2, Nfib, Nit1, Nlgn2, Nme1, Nme2, Notch2, Nsdhl, Ntmt1, Nudt4, Nupr1, Oaf, Os9, Osbpl9, Osgin1, Pacc1, Park7, Pdcd2, Pdcd6ip, Pecr, Pgam1, Pgap2,
Pgap6, Pgcka1, Pgrmc2, Phb2, Pklr, Plaat3, Plbd1, Plin3, Plpp3, Pon1, Pon2, Popdc2, Ppp1r3c, Prelid1, Prlr, Prodh2, Psma4, Psma5, Psmb4, Psmc2, Psmd2, Psme2, Pts, Pxmp2, Pyroxd2,
Rab5if, Rbbp7, Rbis, Rbp1, Reep6, Retsat, RGD1561181, RGD1564906, RGD1565157, Rnase4, Rnaset2, Rnf130, Rpl10a, Rpl12, Rpl23, Rpl29, Rpl32, Rps11, Rps17, Rps19, Rps20, Rps3a, Rps6, Rps8, Rpsa,
Rrbp1, Rtcb, Sarnp, Sat2, Sc5d, Sdf4, Secisbp2l, Serpina10, Serpina3c, Sert1, Sgta, Slc25a20, Slc25a25, Slc25a30, Slco2b1, Smad5, Smpd1, Snrnp25, Snrpel1, Snw1, Sod1, Son, Srd5a1, Srrm2, Srsf11,
Stard10, Sub1, Sult2a1, Sypl1, Tars1, Thnsl2, Timm10, Tmed9, Tmem11, Tmem135, Tpcn1, Tpt1, Tsku, Tubb4b, Txn1, Ube2g2, Ubl3, UGT1A6, Upb1, Uqcrh, Urah, Urod, Use1, Vdac3, Vegfa,
Vkorc1, Wbp1l, Yars1, Ybx1, Zfand6, Zfp36l1
